Set: CPC020 MCF7 24H-deprenalin-10.0
Species: Homo sapiens
Database: Enrichr library LINCS L1000 Chem Pert
Set type: genes differentially expressed after treatment with a drug or compound
Resource: https://clue.io/

Up-regulated or higher (16):
- CACNA1G (calcium voltage-gated channel subunit alpha1 G)
- CEBPZ (CCAAT enhancer binding protein zeta)
- CLN3 (CLN3 lysosomal/endosomal transmembrane protein, battenin)
- CNOT3 (CCR4-NOT transcription complex subunit 3)
- COPS7B (COP9 signalosome subunit 7B)
- DPM3 (dolichyl-phosphate mannosyltransferase subunit 3, regulatory)
- H2BC8 (H2B clustered histone 8)
- IDH3A (isocitrate dehydrogenase (NAD(+)) 3 catalytic subunit alpha)
- IFI44L (interferon induced protein 44 like)
- INPP5B (inositol polyphosphate-5-phosphatase B)
- ITPR1 (inositol 1,4,5-trisphosphate receptor type 1)
- KCNH6 (potassium voltage-gated channel subfamily H member 6)
- KCNK15 (potassium two pore domain channel subfamily K member 15)
- NRXN2 (neurexin 2)
- P2RY2 (purinergic receptor P2Y2)
- XK (X-linked Kx blood group antigen, Kell and VPS13A binding protein)

Down-regulated or lower (2):
- APOC4 (apolipoprotein C4)
- ASGR2 (asialoglycoprotein receptor 2)
